Organism: Homo sapiens
Source: Enrichr library Disease Perturbations from GEO
Set type: genes differentially expressed in disease samples or models against controls
Resource: http://www.ncbi.nlm.nih.gov/geo/

Up-regulated or higher (250):
LIPG, SPNS2, S100A11, EFNB2, DEFA5, KIT, SLC39A7, OR2A7, SACK1D, LINC00261, SLC12A8, CKAP4, NOP58, HBA1, ZYX, LOC100507237, CAPN8, FBXO6, MARCHF2, NPTX2, INPP1, STXBP1, PHETA2, L1TD1, VMP1,
MRPS2, UPP1, NCR3LG1, IGFBP2, ZNF14, POLR1C, POLR2D, WDR43, LCN2, EPS8L1, EEF1AKMT3, TTYH3, KDELR3, GPR171, MMP1, TXNDC5, TMEM158, GPR153, LOC100286909, CASP1, SYNE3, BEND3, NR1D2, SRM, STING1,
UGT2B17, PRAC1, CTHRC1, ZNF593, AGO3, RPS6KB2, IGHV3-48, MORC4, LINC00339, YAE1, TIMP1, ADRA2A, PDCD2L, DMBT1, ZNF562, PTGER2, MTFP1, E2F6, LOC100506130, PMEPA1, MRAP2, LOC729680, TUBG1, HSPH1, TRIM59,
PIK3AP1, FOXA1, RPUSD4, REG4, GNPNAT1, NOP14, BAG3, CDC25B, BACE2, MANF, REG1B, NAT10, BEST4, TNFRSF17, TPST2, EYA2, TTC4, MAT2A, LOC285835, SLC6A14, LURAP1L, MMP3, LOC100134445, GPX8, TIPIN,
USF1, TRIP13, LPCAT1, CLCA1, GNL2, CENPW, KCNN4, ID2B, FAM86B1, SLC16A14, PSRC1, DEFA6, ARFGAP3, TLNRD1, ENPEP, LOC100293211, PPAT, SLC67A1, IFRD2, ALKBH2, RAB12, PLEK2, RAB26, FOXA3, ZNF286B,
PRPF38B, TIMM10, IGHV2-70, GSPT2, ZCCHC2, MAP2K3, PREB, TIGAR, BLMH, NMU, SRSF6, MIX23, RUBCNL, DNAJB11, WDR77, CDCA5, TPX2, CTPS1, CCL11, B3GNT6, GSTT1, ELOVL6, SPINK4, TRIM15, S100P,
AXDND1, C4BPA, CA7, DUOXA2, SDF2L1, TLCD3A, REG1A, RIMS3, KIAA0930, DNAJC3, LPIN1, SLC25A37, CEP55, HOXA1, DUOX2, TSLP, CRELD2, LENG9, GMPPB, GARS1, CCL8, SPRED1, SLC68A1, APOBEC1, PPP3R1,
CCDC86, MMP10, REG3A, DECR2, CCNA2, CHAC2, IGKV3D-15, TULP4, SLC27A3, ITM2A, PUS1, CDC42EP1, CABLES2, CDC20, THEM6, MSTO1, OLFM4, TNIP3, PLAU, SNHG1, NOP2, LOC100510649, ANKRD22, POGLUT1, DDX17,
SRD5A3, NPY1R, NOC3L, RRS1, FEN1, CCL20, MEIS3P1, NCAPG, RETNLB, RILPL2, MLKL, RRM2, LOC643733, ADORA2B, RPS24, SPINK5, PUSL1, METTL1, LOC101929549, SERPINB5, EIF1AY, UGT2B15, TWNK, EMC9, CD55,
MZB1, MON1A, SNHG17, PNP, PI3, SLC36A4, TMEM263, CENPB, MALAT1, SNHG5, ENTPD7, ZNF383, RPS4Y1, MAP1S, IPO4, C1orf122, MAK16, SAR1A, TNFRSF12A, TRIM40, RPP40, NME4, GPT2, TCL1A, FAM3B

Down-regulated or lower (350):
ABCB1 ABCB11 ABCC6P1 ABCG2 ABHD3 ACADM ACSL1 ADIRF ADM AHCYL2 ALDH18A1 ALDOC AMOTL2 AMPD1 APOBEC3A APOBEC3B APOL6 APPL2 AQP7 AQP8 ASB13 ATF3 ATG14 B3GALT5-AS1 B3GNT5
B3GNT8 BAMBI BCL2A1 BCL2L10 BCO1 BDKRB1 BDKRB2 BHLHE40 BMAL1 BTBD3 BTG2 BTNL3 BTNL8 C14ORF181 C1orf210 C3 CA4 CAPN13 CBLN2 CCDC146 CCDC28A CCDC68 CCL14 CCL18 CCL19
CCL21 CCL3 CCN1 CCN2 CD14 CD177 CD69 CDH1 CDK20 CDKN2B CDKN2B-AS1 CEACAM7 CEBPZOS CENPQ CHGB CHMP1B CHP1 CHRDL1 CHRNA1 CLDN8 CLIC4 CNKSR3 CNTN3 CPNE5 CPT1A
CREBRF CRIP1 CSRNP1 CTDSP2 CTSW CXCL8 CXCR4 CYP27A1 CYP2S1 CYP3A4 DDIT3 DEFB1 DEPDC7 DEPP1 DNAI4 DNMBP DPP10 DPP10-AS1 DPP4 DUSP1 DUSP2 DUSP5 DUSP8 EDIL3 EDN1
EDN3 EEF2K EFEMP1 EFNA1 EGLN3 EGR1 ENPP2 ENTPD5 ENTREP2 EPHA2 ERAP2 EREG ERLN ETNK1 FAM110C FBXO32 FDCSP FHDC1 FNDC1 FOSB FOSL1 FZD7 GABARAPL1 GABRA2 GADD45A
GADD45B GBP3 GK GMCL2 GNG12 GUCA2B H1-2 H2AC6 H2BC4 H2BC5 H3C10 HBEGF HHLA2 HKDC1 HLA-DRB4 HMGCS2 HMGN2P46 HMOX1 HOXD10 HOXD13 HPGD HSD17B2 HSD3B2 HSPB3 IER2
IER5 IFIT1 IFIT2 IFRD1 IGF1 IGFBP3 IL2RG IL6R ILF3-DT INSL5 IP6K2 IRF6 ISL1 ITGB6 JUND KLF10 KLF11 KLF6 KLHL24 LEAP2 LGALS2 LGALSL LINC00294 LINC00668 LINC00992
LINC01106 LOC100288781 LOC100506935 LOC100506979 LOC100507307 LOC100507372 LOC100510175 LOC286052 LOC653602 LRP4 LYZ MAB21L3 MAFF MAP1LC3B MAP2K6 MAX MCOLN2 MEP1A MEP1B MGAT4A MIGA1 MIR570HG MOSPD1 MROCKI MS4A8
MST1 MUC12 MYH11 MYO15B NAAA NAALADL1 NBPF1 NBPF20 NCEH1 NDRG1 NEU1 NEURL1B NFIL3 NFKBIA NGEF NPAS2 NPY4R NQO1 NR4A1 NR4A2 NTN4 NUDT16L2P OPN3 OTUD1 P2RY1
P2RY2 PAG1 PCK1 PDCD4 PDE6A PDK2 PDK4 PDP2 PDZK1 PEPD PEX26 PILRB PIM1 PITX2 PLA2G12B PLAAT4 PLOD2 PLPP1 PMAIP1 PPP1R14A PPP1R15A PPP1R3B PRAP1 PRDM1 PRSS23
PSD3 PTGER4 PTGS2 PTPRR PTX3 PYY RAB17 RASSF10 RETREG1 RGS1 RGS2 RHOB RHOBTB1 RHOU RIMKLA RIPK4 RND1 RNF125 RNF186 RUNDC3B SCG2 SCGN SECTM1 SERTAD3 SGK1
SGK2 SHROOM2 SIK1 SLC16A1 SLC19A3 SLC1A1 SLC25A25 SLC2A3 SLC30A10 SLC35G1 SLC37A2 SLC38A4 SLC39A14 SLC46A1 SLC51A SLC6A19 SLC9A3 SMIM5 SNX10 SOCS3 SOCS6 SST SSUH2 ST6GALNAC3 STEAP3
STX3 SULT1B1 SVOPL TAC1 TCN2 TEN1 TESK2 TEX11 TGFA TINAGL1 TIPARP TLDC2 TLR3 TLR5 TMED6 TMEM140 TMEM37 TMEM38B TMEM72 TNFAIP3 TNFSF10 TOB1 TPH1 TRHDE TRIB1
TRMT2B TRPM6 TTC22 UCA1 UGT1A9 USP12 USP30 UTS2 VAV3 VCAM1 VEGFA VLDLR VLDLR-AS1 VNN1 WEE1 XIST YPEL5 ZBTB24 ZC3H12A ZFP36 ZFYVE26 ZNF559 ZNF575 ZNF674-AS1 ZNF818P

Gene list: ulcerative colitis DOID-8577 human GSE38713 sample 810
Study: GSE38713
